Organism: Homo sapiens
Source: Harmonizome dataset LINCS L1000 CMAP CRISPR Knockout Consensus Signatures
Set type: gene perturbation
Association: gene-gene associations by differential expression of gene A following perturbation of gene B
Measurement: gene expression by L1000 assay

Increased expression (250):
GAPDH, SIRT3, S100A7, S100A2, SPRR1B, S100A9, PTK2, KRT16, S100A8, KRT17, SPRR1A, EREG, COQ8A, KRT14, SCEL, H2AC6, KRT6A, TUBA4A, BBOX1, CRCT1, KLK7, KRT6B, SPRR2B, IL1RN, PI3,
CST6, SERPINB1, HAL, DEFB1, KRT1, CRYAB, CCNB1IP1, CTSH, CD151, DEPP1, TM4SF1, FXYD2, COXFA4L2, INHBB, ENO1, KLK10, RPL36, RHCG, IFITM1, RPS5, GCA, MALL, PAK1, RNF167, CLIC3,
IFITM2, CLIC4, CYB5A, PKM, LRRC17, IVL, KLK8, PLS3, SNX11, SELENOW, IMPA2, HILPDA, RHOD, TNFSF10, SOX9, TNFRSF12A, LGALS3, STAP2, VAMP5, DNAJB1, PGGHG, MAL, GSTP1, KHDRBS3, SULT1C2,
CLDN10, GLO1, H2BC5, MSRB1, CLTB, H1-2, SLC15A2, APOBEC3G, LORICRIN, CDSN, NMB, RPL29, PPL, HSPA6, CSRP1, CSTB, NDRG1, REEP5, H2AC25, RALB, PDZK1IP1, RTP4, NDUFB7, KLK6, BHMT,
CAPG, IFIH1, CSTA, CYC1, SPINK5, PLAAT3, SLN, STK38L, IFIT3, EAF2, SFN, H1-0, RPL35A, NFKBIE, STYXL1, MET, ATF3, AREG, ADM, MEA1, MPP1, SUMO3, NCF2, KLK5, GET3,
THY1, OLA1, TUBB2A, LY6D, EXOSC4, UCHL1, ACTA1, FGFR1, STC2, AIF1, MRPL57, RPS26, PKP1, NOTCH3, TRIM21, GFUS, BPHL, LTA4H, IGBP1, FABP7, TGM1, PPDPF, SMYD2, SNHG32, CXCL14,
SPATS2L, OASL, LYRM4, MYL1, PRRG4, FABP5, POLR2L, KLK11, AK4, MRPL17, LCE2B, MCOLN1, RPL13A, METTL5, AIM2, TREM1, CA2, CRNN, HOPX, GALNT3, KLK12, PLIN3, RBM34, CLEC4A, MGST3,
RNF141, CXCL10, ORC4, CKM, SGCB, RBM47, TUFT1, KRT5, AGT, CTNND1, DEFB4A, HP, IRF7, RPS17, PECR, HSDL2, TLR2, COCH, BSPRY, CA12, RASGRP3, AAMDC, CRYBG1, GPX3, FHL3,
SERPINB3, F2RL1, TMEM140, OR7E14P, SLC2A1, CCL15, SNRPD2, FOXC1, CD86, EEF1D, ATP10A, PSMD13, PLAU, GPI, LST1, CAPRIN1, CHAC1, TM7SF2, TRIP6, LBH, PPP1R3C, ARPP19, GUK1, STX10, CHMP6,
LSP1, MRPL23, ERAP2, DNMT3A, SERPINH1, DSG1, JPT1, CAPNS1, ZNF195, SLC17A3, RPL26, GLDC, BMAL2, LAGE3, RRAS, DAPK1, EIF1AY, MRPS33, SLC4A1, COX7A1, TPM4, HCFC1R1, MYCL, OLFML2B, UQCR11

Decreased expression (248):
GNAS, GOLGA8A, PDGFRA, MAGEA3, OLFM4, GLOD4, SCG5, GREM1, LUM, S100P, IRS2, CHGB, GRIA2, C7, JMJD6, COL6A2, PEG3, A2M, ROBO1, AKAP12, ADAMDEC1, IL1R1, KRT19, PTCH1, MSLN,
SLIT2, PLAT, SRPX, PCSK1, LAMB1, SGK1, DEFA5, MAGEA12, ZFPM2, IFI16, ESR1, TBC1D9, FCGBP, DCN, AKR1C2, C3, SLC39A8, TM9SF3, PRKACB, PTPRN2, ADH1B, SFRP1, MGLL, NCAM1, APOD,
NBPF10, RHOBTB3, BCHE, CYP4B1, COL6A3, ATP2A3, CXCL6, ZEB1, ARNT2, SNAP25, MYH11, NFASC, CD40, FBLN5, PCDH9, PDLIM3, VIM, TMEM158, NXN, PTGIS, PSD3, CXCL1, MEIS2, COL15A1, RTN1,
SNAI2, CHST2, IL13RA2, MMP1, CASP10, PLTP, PBX1, NBEA, P2RX5, NID1, MYH10, MFAP5, BRD2, SEMA6A, COL1A1, SYNM, RGS5, MAP7, POU2AF1, TGFBR3, TFF1, KCNK3, TCN1, HOXB2, GOLGA8H,
LGALS13, CXCR4, SRGN, HOXC6, COL6A1, STON1, SLC35D1, NLGN4X, WNT5A, ELAPOR1, FZD10, PNMA1, TOB1, GUSB, GNG11, AKR1C1, GPNMB, GAS1, EDN3, MOXD1, TGOLN2, SLC38A1, LEF1, CD38, KCND3,
CALD1, PAPSS2, FILIP1L, SCUBE2, CCL19, SPRY2, TUBB6, HERC2, SI, KIF2A, AGR2, TIMP1, SCGB2A1, CFH, NELL2, EDNRA, FOXF2, GALNT7, PDE4D, MTUS1, IL6, TRAF5, EPB41L3, TRIP13, MUC2,
ELAC2, PLA2G4A, ALDH1A1, FAM13B, PTGER4, MPDZ, FANCI, CCNB1, MXRA5, USP7, DPYD, IRS1, DDX3X, FOXF1, MME, SLC24A3, NR2F2, PDE8B, TENT4A, KRAS, GOLM1, IL7R, EEF1A2, L1CAM, CLCA1,
MAOA, PDZRN3, CES1, ANKRD11, FBXO21, DIMT1, CHST1, PRG2, CPS1, PTPRD, DNMT1, NEFH, GREB1, ACTG2, REEP1, CLGN, SPON2, PAFAH1B1, PTPRM, NPM3, MMP3, CYBA, ZNF423, C1R, SLBP,
TFPI2, TMSB15A, EIF4G1, FABP4, ARHGAP6, EFHD2, MMP9, PDIA3, DES, TCF21, COLEC12, CHRDL1, SIK1, FERMT2, NOVA1, CTSK, CXCL8, ROR2, OGN, WIPF1, SEMA5A, PLPP3, RTF1, HHEX, CKAP4,
DZIP1, IGF1, AMIGO2, KIF5B, SOX11, NUP50, MAF, MAP3K5, ZCCHC14, EXT1, TGFB1I1, KCNJ16, BMP6, UCP2, PAX5, NDNF, FBXL7, TRAF3, ZNF281, NR2F1, NINL, TM4SF20, ADI1

Set: TCF12
transcription factor 12. The protein encoded by this gene is a member of the basic helix-loop-helix (bHLH) E-protein family that recognizes the consensus binding site (E-box) CANNTG. This encoded protein is expressed in many tissues, among them skeletal muscle, thymus, B- and T-cells, and may participate in regulating lineage-specific gene expression through the formation of heterodimers with other bHLH E-proteins. Several alternatively spliced transcript variants of this gene have been described, but the full-length nature of some of these variants has not been determined. [provided by RefSeq, Jul 2008] (NCBI Entrez Gene Database, 6938)
Link: https://ncbi.nlm.nih.gov/gene/6938
